Organism: Homo sapiens
Source: Harmonizome dataset LINCS L1000 CMAP CRISPR Knockout Consensus Signatures
Set type: gene perturbation
Association: gene-gene associations by differential expression of gene A following perturbation of gene B
Measurement: gene expression by L1000 assay

Increased expression (250):
GNAS, GAPDH, MAP7, SNX11, GUSBP3, ACKR3, ISG15, CEACAM5, DNAJA3, NVL, SGK1, FABP4, TENT5A, TOX3, NPIPB3, CPE, PCP4, ZNF160, TIMP3, DEGS1, ZNF721, PLEKHM1, IFI6, SPINK2, SPOCK1,
CEACAM6, OSBPL10, CXADR, COL4A5, GREM1, MYH11, FN1, CLDN3, BCHE, WSB1, ZNF91, ADGRF5, PEG10, FBXW12, GPNMB, GPRC5A, BAZ2B, STK39, NOTCH2NLA, ATP8B1, MKNK2, FHL1, TSC22D2, TGFBR3, TIMM22,
COG7, AOC3, TCIM, MAOA, CUX1, PRSS8, LMO3, SAMD4A, PLN, MFAP5, ATP9A, CD55, RABEP2, LIMCH1, CXCL14, LITAF, PPL, INSM1, PRR11, ZNF652, PHACTR2, LPCAT1, NAV2, RBPMS, POLR1B,
OAS3, TFPI2, ACTG2, ASPN, IFI44L, KANK1, CCNG2, ADCY9, POLG2, GTF2H3, GTF2H2B, CGA, SH3BGRL, CBX1, HAUS2, LPP, HSPA1A, ADH1B, CASP2, IPO13, KCNS3, BASP1, FILIP1L, PLCB4, DIP2A,
MYLIP, COL4A6, TNFSF4, SLC38A1, PTGER4, CHGB, CHD9, L1CAM, AKR1C2, FAM13B, SOX4, SLC24A3, LRRC37A3, COBLL1, TBC1D8, CTBP2, CYB5R3, CCN5, IL1B, PRUNE2, WASL, MEIS1, HSPB8, CTSK, NDUFB2,
SFTPC, MTUS1, HSPA6, SLCO3A1, NEDD9, NUP210, FAM13A, SEZ6L2, MX2, DACH1, FNDC3B, CTNND1, PXDC1, VCL, ARMCX1, ZNF512B, AKR1C1, TMEM158, SLC12A2, ZBTB20, EIF2AK3, NOX4, MLPH, NKX2-1, MX1,
RGS16, RGS5, ARHGEF7, CADM1, USP32P2, NBEA, ARHGEF40, SLC6A14, SYT17, NUAK1, ARMCX3, CRABP2, TBCA, NTAN1, MPHOSPH8, PRKAR1A, CSAD, ARPC2, ELOB, ZFHX3, LAMA5, PTK2, SCUBE2, ZMYND8, NDUFAB1,
RHBDF1, CYP4B1, ZNF611, ENPP1, CLEC3B, CYFIP2, CD36, ATP5F1E, MGRN1, HOPX, IER5, TOB2, RUFY2, DNAJC12, MPDZ, USP9X, SHROOM2, NOP53, USP7, ZKSCAN1, UGT2B17, KLC1, HSD17B6, DNMT3A, ABCG1,
LAMB1, PRKACB, PDPK1, IGSF3, MCM2, FAM114A1, MLXIP, MAST4, NFE2L1, CASP10, PKD1P1, NCOA3, WHRN, TAOK1, AFF1, MYO1D, TSPAN12, CELF1, EGFL6, LDOC1, MN1, YEATS2, SOBP, KCNK3, FRY,
FZD5, TRIM2, ZNF224, SMARCC2, TGFBI, PLA2G4A, BFAR, ZNF12, PKD2, DDX17, ATP5ME, JUP, NEUROD1, IL6R, SCAF4, TRIOBP, FNBP1L, TANC2, NAIP, LMO2, JMJD1C, EEF2, ST18, IRF7, CRTAC1

Decreased expression (250):
LTF, CHI3L1, SIRT3, GATM, KRT14, SERPINA1, ID4, TCN1, KRT5, ADD3, RCAN1, LCN2, CD59, FABP7, ZBTB18, EREG, PUF60, PI3, STEAP1, IGFBP4, ARID4A, CSRP3, RBM34, SLC4A4, MMP7,
THY1, TMEM38B, CFI, CA2, EGR3, FGFR3, AGT, SLPI, NEK2, ASNS, ARG1, CDC20, S100A2, GLOD4, SERPINE2, GABRP, SOX9, H1-0, PMP2, BBOX1, ANPEP, DIRAS3, GPM6B, PLP1, HP,
CYP1B1, KRT15, CLDN10, PSAT1, PDZK1IP1, ALOX5, BPGM, THYN1, UAP1, ORM1, CXCL5, CTSZ, LEF1, DLK1, BGN, DRC9, CD2, SLC4A1, ANXA1, PLAUR, DBF4, IFITM2, MYBPC1, EMP3, RBBP8,
ID3, FXYD5, DDX11, MET, XK, KRT17, PTGDS, BHLHE41, PTPRZ1, HMGB2, POLE2, COL6A2, CFB, IL15, TSPAN8, S100A7, PDE4DIP, SPA17, H1-10, HMBS, MPP1, PTN, DLGAP5, NAV3, TMEM176A,
HAS2, STEAP3, CNOT4, DKK1, UGT2B28, DSP, GOLM1, LY6D, ELANE, PITX3, PRF1, AZIN1, TARP, TADA2A, NDP, METTL18, CHPT1, AKAP7, C1S, ZDHHC6, STMN2, OLFML2B, SEH1L, SLC16A1, CCNA2,
CEP55, NTRK2, SLC25A14, C1R, RARRES1, SERPINA3, P3H2, PDZK1, LEPR, NHERF1, CETN2, PENK, SUB1, DCXR, G0S2, KIFAP3, UBE2E3, TECR, COL1A2, NQO1, SYNE3, PGGHG, SERPINB5, TMEM231, RGS4,
TM4SF4, SERPINB1, APOBEC3B, SLAMF7, GAP43, SLN, FAM111A, KLF2, TTN, GGPS1, DLAT, PDE4B, RASGRP1, GZMB, IL27RA, WNT5A, CD69, APOBEC3G, BIRC5, GFAP, TUBB4B, RNF14, RUVBL1, AK4, COQ8A,
CDCA4, ID1, ACAT1, ACOT7, EHHADH, ARHGEF12, MICB, BIRC3, NNMT, SMYD2, YWHAH, PSMC3, CNN2, TNFRSF1B, TMOD1, GRAMD1C, KRT6B, CEACAM8, MAD2L1, UBE2S, ECI2, GIMAP5, GBA1LP, BAG2, BPI,
MARCHF8, ANP32E, LACTB2, LZTFL1, MMP9, S100A11, SORD, EVI2A, DACT1, PSPH, CEP15, NMT2, PODXL, ARL4A, CXCL12, GIN1, HMGCS2, GLUL, CA12, ALAS2, ALDH2, FECH, TUBB3, FRG1, AK1,
SAV1, KLHL7, PKP2, HSDL2, NES, DMTN, OXSM, FAS, NEFM, TATDN2, SPC25, CCK, MED22, SLC22A4, MAP1A, ALDH3A1, SMARCD3, NUDT11, RCHY1, CDKN3, PLSCR1, KRT19, MRPL19, CHI3L2, C11orf58

Set: TIGD3
tigger transposable element derived 3 (NCBI Entrez Gene Database, 220359)
Link: https://ncbi.nlm.nih.gov/gene/220359
